Gene list: CPC009 PC3 6H-BRD-K39829853-10.0
Species: Homo sapiens
Database: Enrichr library LINCS L1000 Chem Pert
Set type: genes differentially expressed after treatment with a drug or compound
Resource: https://clue.io/

Up-regulated or higher (10):
ADH5, ARID1A, CCDC81, CDC42EP1, CYP2R1, DOCK9, ELOC, GABRP, MAPRE3, PTK2B

Down-regulated or lower (2):
- MAPKAPK2 (MAPK activated protein kinase 2)
- DOCK6 (dedicator of cytokinesis 6)
